Organism: Homo sapiens
Source: Enrichr library HDSigDB Human 2021
Set type: gene signatures collected for Huntington's disease research
Resource: https://www.hdinhd.org/

Genes (1752):
EBNA1BP2, MRPL43, CDC42EP2, ZNF385C, DRAM2, BTD, MRPL28, NKIRAS2, TMA16, TMEM62, ERMP1, BICD2, CHN2, ATPSCKMT, SASS6, SAP18, SCNM1, TMEM229A, NPC1, EXOSC10, GSTP1, CYP27A1, TESK2, RBKS, CPM,
CELA1, SNRPB, MAG, CYP39A1, NFE2L3, SCYL3, MRPL14, POLRMT, CDCA5, NUBP2, NAA80, VMP1, PEDS1-UBE2V1, HSPBAP1, ENPP3, TMEFF1, C8orf44-SGK3, RPP40, MCM7, DAZAP2, PIGP, PRR35, CYP51A1, PLAAT3, RPL13,
CD9, OSER1, TMEM123, SLC25A19, FAM234A, ITPKC, PPIB, ZNF213, CTTNBP2NL, POLR2I, EFNB3, CAV1, FKBP1A, ADIPOR1, ABHD5, ADAT3, SHROOM3, ACY3, RNLS, SNX6, H2AC4, MAP4K4, HIF1AN, SLC10A7, TMEM248,
SERINC4, PI4K2B, IFI27L2, LAMP2, RNASET2, FSCN1, SRD5A3, H2BC6, SYNGR1, SERINC5, OSGEP, ENPP4, CASQ1, ARHGEF40, DNPEP, SLIRP, H2BC11, BMP4, CTSF, CALCRL, GNG5, FABP5P3, OCEL1, NMRAL1, REEP3,
ADAM17, NFX1, MAT2A, PSKH1, LY6G6D, PHGDH, SLC6A9, ACAA1, DHFR2, TMT1A, CPQ, GCAT, CYP20A1, FBRS, DUSP10, S1PR5, IFTAP, RPL27, MAD2L2, ELOA, SBF1, INSC, BCAT1, HSPA5, FAM107B,
UBE2D1, ASPA, PTPRK, ADGRV1, SMCO3, H2AC18, PTOV1, AKR1C1, BET1, RPS26P11, OGFOD3, C1QL1, REXO2, DAD1, ECE2, JMJD7, IGLON5, ETFRF1, ANKRD12, VGLL4, SEPTIN4, CLN5, PABIR1, CWF19L1, MTF1,
UCKL1, METTL22, ABHD4, PLK3, RDX, SNX33, RER1, TNS3, CRYAB, LPCAT2, SLC35B2, FRMD8, USP54, MXD4, PXMP4, AKR1C3, UBALD2, GPR37, H2AJ, TMC6, MBOAT1, MFRP, THAP2, TMEM106B, MTA3,
TSPO, TRIM7, GPR137B, GYG1, RHOBTB3, TMCO1, SOX2-OT, RFXANK, COA3, ATAT1, GOSR1, MSRB1, PNKD, CDC42SE1, TPPP3, NCAM1, SMARCD2, OLIG2, ESRP1, SRD5A1, AKR7A2, DIXDC1, GUSB, RGCC, BACE1,
ASPSCR1, SLC49A4, RHOJ, TRMT112, SLC35E4, KDELR2, AKR1C2, PIP4K2A, DESI1, MCM6, EXOSC5, CCNDBP1, HACL2, ATRAID, SYNGR2, NRAS, CHASERR, M6PR, SLC35A3, TJP2, MRPS7, SPIDR, CLTRN, DRG2, ATP6V0E1,
RNF125, AK2, FAM178B, DDAH2, BCAS1, HERPUD2, WDR46, SVIP, GRAMD2B, H4C5, OMG, FADD, PLEKHH1, ITGB4, CDC37L1, PCBP4, ZSCAN21, PIGS, ANKRD13A, IAH1, NDC1, ANO10, VKORC1, PARVB, LDLRAD4,
TYW1, ZFP36, DCAF4, FGF1, IL1RAP, RASSF2, CDKAL1, P2RX4, STXBP6, PRDX1, PRIMA1, RAC1, MMS22L, SPHK2, MCM4, DOCK5, NFKBIB, ADIPOR2, S100B, RDM1, ORAI1, ADAMTSL4, GLOD4, HS3ST1, LCAT,
POLR2F, SIVA1, GSTM5, CDR2, WRAP53, MED9, MRPL55, COPRS, JOSD2, NUDT13, SLC16A11, CARHSP1, ADAMTSL1, ETFB, CRELD2, H2BC7, TAF9B, ANGPT4, TMEM38B, CCDC50, NEIL1, MT1X, ITFG2, GLA, PSAT1,
H4C8, ADSS1, MTSS2, RHOC, TMEM208, MYCBP, MARCKSL1, SDF2L1, LAMP1, CHD7, LENG1, SH3GL3, STXBP3, SUPT20H, BOLA2, NUDT8, REEP5, GFRA1, TRIM59, ACTL6A, ADPGK, NR1H2, SELENOO, SLC30A7, NADK,
TMBIM1, XAB2, PEX2, SLC6A8, ERG28, FAM89A, ERBIN, NDRG1, TKT, DIP2A, WDR36, TMEM163, PLS1, DTYMK, TM9SF3, DPH3P1, BORCS8-MEF2B, GHDC, GLMP, MIPOL1, LGALS2, DHX16, ABHD14A, ARHGEF19, SLC52A1,
GNAO1, TOB1, CHURC1-FNTB, MYH14, LAD1, BRDT, NDUFA13, LEFTY2, LRIG3, H4C1, TBC1D22A, TSPAN17, TFDP2, EIF4E2, MTHFD2L, ACOT2, PACS2, LIPT2, TSEN54, HSPE1, PRPF8, BNIP3L, SCRG1, GART, CALCOCO1,
HPS6, TOR1AIP1, LPAR6, OSTC, ZFAND4, NCLN, SLX1A, RPL37AP8, CDH19, TMEM98, MAVS, GEMIN4, GSTK1, MEF2B, GLTP, ZFYVE1, H4C15, TBC1D22B, PLIN4, TMPO, PIGZ, C4B_2, DERL1, NATD1, H2BC8,
COBL, C1QTNF5, RFFL, CGGBP1, TYK2, IL18, SLC39A1, SLU7, PRXL2C, GRHPR, ZBTB7B, STIMATE, S100A16, SCAMP4, GSTM3, CLN8, SH3GL1, EGLN3, CORO1C, EDIL3, PRKD3, PRKCQ, BLOC1S4, MDK, MIR1199,
PGP, PLEKHJ1, SELENOF, ALDH9A1, HM13, TLCD3A, RAB7B, TBC1D14, SORT1, SNX1, DBI, FAIM, KAZN, PPP2R2D, NFKB2, CPT2, SH3GLB1, BCAN, H4C3, RNF225, TMEM278, LRRC4B, FEZ1, GGNBP1, LLGL1,
MMP2, GNG8, AFAP1L1, HOPX, ATG4C, TMLHE, MED30, ARHGEF10, H4C14, ADO, TMEM179B, DEPDC7, YIPF6, NKD1, PLCG2, RHPN2P1, ILK, EBPL, SHMT1, SZRD1, CSTB, EDEM2, COMMD1, LCMT2, RRP36,
FOXO4, POLD4, PCSK6, MYL12B, IRF3, FCGR1A, FANCE, PON2, SULF2, IGKV4-1, SFT2D1, CMTM5, SGK1, WBP1, ALDH3B2, PMS1, PSEN1, RNF220, POFUT3, TMBIM6, H2AC8, CNPY4, SLC38A10, FASN, SECISBP2L,
SELENOP, TXNDC12, MPZL1, MTMR10, BCL10, JRK, GPR62, RNASEH2C, CHST14, ANKRD54, TNFSF12-TNFSF13, SWT1, GTF3A, MAST4, PEX5L, LYRM2, STARD3, THOC6, ZFPM1, VAMP5, TBC1D7, KIAA0930, NUCB1, ADAMTS4, POLR3D,
WDR91, ZNF276, TAF8, TRIM13, RSU1, PGLS, PLIN5, KRTCAP2, EFS, EFNA1, MYO6, MYO1D, UFSP1, MAPK8IP1, FERMT2, GALR3, NAT8B, GNPTAB, CDC42EP1, OTUD7B, GSTO2, SP2, INKA1, RASGRP3, PSMD8,
PRKCI, PPP1R3E, POFUT2, SCYL1, FHDC1, TNFAIP6, MTERF1, PHYKPL, ANAPC11, LCP1, CHMP1B, MRPL58, CD151, VPS72, TTYH2, SLC34A3, CCDC13, ANO4, GKAP1, COX19, NACAD, FNTB, SPATA6, VPS36, CCNA2,
NRTN, TMED3, GPANK1, SACK1D, ZNF580, GLE1, S100A6, TTC32, FRMD4B, MRPL36, SCLY, FCHO1, MAP2K7, SAMD4B, CMC4, DNM2, FAM53B, UTP6, ZFP41, IGFLR1, KYAT3, ST6GALNAC3, TMEM117, CENPX, TXNDC17,
SEPTIN10, VWA5A, CHST8, PTGER1, SEMA4D, SEC61B, PPP6R2, MVB12A, AGAP1, MED31, TMCC3, IFI30, SERPINB1, CHCHD1, ENDOD1, KCNQ2, PRDX4, MOBP, PIAS4, GOSR2, AGMO, UBE2A, ZFYVE21, RAB4A, TMEM219,
ETV1, MRPS28, SERPINB6, PIGY, SLC25A10, APBA3, EPRS1, H1-2, ACO1, SIRT2, ABCA8, RAD1, RNF13, RTKN2, DTX2, ETHE1, MYO1E, NUBP1, TM7SF3, NTHL1, PYCR2, SCAMP5, CD320, TMEM97, SAR1A,
RPS10, PADI2, SHISA4, SMTNL2, SNX24, ZNF394, FIBP, SNAPC2, RPS5, PRRG1, C4A, FUCA1, CLMN, TMEM128, PRR18, HMGCL, RAB4B, PDE8A, MALSU1, CIAO2A, GOLGA7, HADHA, ZNF207, TMEM109, ABL1,
NDOR1, ZNF414, DAZAP1, HTRA1, CRAT, LRRC61, NID1, PSMB1, PLXNB3, TXNDC16, RUVBL2, NPEPL1, NIPSNAP3B, TCIRG1, LIMS2, LGALS8, FIS1, IFT80, MED29, TAX1BP3, NACC1, OSGIN2, AS3MT, PLEKHG3, COPE,
UBE2D2, RNPC3, CRYZL2P, ATP10B, PPP1R35, GAREM2, TP53BP2, CAPZB, MLYCD, TPST1, RNASEH2B, BIN1, LDLRAP1, SAT2, STIM2, S100A13, PPCDC, QDPR, DNPH1, INTS7, CCR2, DBNDD2, MTUS1, SAMD1, TSLIG1,
KAT2B, RNF130, NKAIN1, MXD1, VPS35L, SPRY1, SLC35A2, DELE1, GALNT6, DHRS7B, TPRN, HYI, CD81, ITGB3BP, XRCC3, TENT5C, H4C11, DPYD, CIAPIN1, NUDT14, TPMT, ZNF438, WIZ, ABCA2, TIMM17B,
DENND2A, UXT, CUTA, SCP2, TAGLN2, EPB41L3, MRPS34, MINDY1, PPP1R14A, FDXR, H4C2, SH3BP4, PHLPP1, IFT25, TPM3, ZBTB39, MRPS6, BRCA1, SLC48A1, DNAAF2, EMILIN2, PTER, RPS18, HSD17B4, PPP1R18,
CLDN14, DEGS1, EDF1, FRMD8P1, TEN1, DDT, AGPAT4, MAP7, MVK, TUBB4A, RBX1, SMIM26, SH2D3C, SS18, LARP6, PRKCZ, H2BC10, MTA2, CSF1R, NUDT16L1, RING1, SCAMP2, PNPLA2, SLCO3A1, NDST2,
NOXO1, SS18L2, QPCT, ZNF880, ZNF410, SNX22, CTSA, FARS2, ZNF579, YIF1A, CSPG4, DUSP15, SRP14, CTSZ, TIMP2, CAMKMT, CNKSR3, HSPA1A, AUP1, XBP1, UBXN8, TMEM125, MCMBP, SCCPDH, FAH,
STARD13, MTG2, PPP1R8, MBP, RTCB, HOMER3, FANCC, MED27, LSM10, SHKBP1, XRCC6, TNFRSF13C, IMP3, GLUL, B3GNT9, IL17RB, DNAJC17, ENPP2, MOB2, JPT2, TRMO, VPS25, DDTL, EBP, TMEM144,
PCYT2, ADH5, TNFSF12, SLC35A5, WDR70, GATM, INAVA, LGI3, HACL1, GRN, SLC12A9, FAM177A1, PAK4, CNTN1, H4C9, NPB, C4B, CR1L, CKLF, PTTG1IP, ZNF436, PIGA, ANKRD39, APOD, TM9SF4,
DYNLT1, BRAP, SLC25A13, CDK2AP2, H2BC5, PKN1, ACRBP, HSBP1, DCAF4L2, ALDH1L2, FASTKD4, EEF1D, DDIT3, CLDN34, NKX2-8, BUB3, OSTF1, APLP1, STX2, NUDT7, ALG14, TP53I13, TAMM41, SNAPIN, H2BC13,
TMOD2, SRPRB, AFG3L1P, PARD3, MISP3, COMMD3, INTS14, YWHAQ, CTNNA1, POU3F1, TGFA, NCOR1, TMEM151A, EFHD1, LRRC1, LIMD1, SLC68A2P, UROD, P4HB, KCNC3, FSTL3, DCPS, CRADD, BMF, GABARAP,
CDS2, ARL2, PATZ1, PEA15, RABAC1, CAMK1, LZTS2, PIM3, SLC25A39, TRIM36, ERBB3, USP14, AKR1C4, GFER, VAMP3, CLDND1, TAF10, IFNAR2, ZMAT5, EMG1, EMID1, H4C12, ARHGEF25, TF, SLC25A38,
COL9A3, PRR5L, IQSEC2, FARP2, BICC1, KCTD13, B3GALT5, HEBP1, PET100, TNNI1, LMF1, CIB1, LAGE3, ZNF606, TMBIM4, RNF135, DDC, WDR59, HMBS, ME2, TLCD1, UQCR10, RPP30, ARAF, FKBP15,
BCHE, NUTF2, P3H4, KCNK13, ZZZ3, LBH, SLC50A1, H2BC4, PLA2G3, CEBPD, ADI1, MIF4GD, EPHB1, APH1A, SEZ6L2, GJC2, DDOST, NFASC, SLC9D1, SOX10, TYW1B, PAQR4, SLC75A1, FECH, POLR3E,
USP30, TSPAN14, PBDC1, PHYHIPL, SGK2, ZDHHC12, MED20, GSTM1, WDR1, DAAM2, DUSP19, SPNS2, AGA, MT2A, LPAR1, HIBADH, CDK18, RHOU, TUBD1, RELB, HDAC1, GSN, MSANTD3-TMEFF1, SLC25A32, RAPGEF3,
FOXN3, RHOB, MTFR1, WIPF1, BLOC1S1, SLC52A2, PACC1, PDGFRA, CLCC1, LRP4, SLC38A2, FBXW8, METTL15P1, TNS1, CLIC4, GSS, HEPACAM, RCAN2, PPP3CB, S100A4, LATS2, DCAF4L1, RAB9A, TMC7, KCNJ10,
DGUOK, LITAF, AGTRAP, MTHFS, BFAR, RALGDS, NSMCE1, DNAAF10, CYB5B, POGLUT2, ZKSCAN5, EIF4A3, TMEM201, LRP10, PTPRD, FBXO36, RAB29, FA2H, SPTBN1, NFE2L2, EGFR, GAB1, CERS2, PCP2, NPC2,
RPN1, CEROX1, CDK4, COX16, FCGR1BP, DHCR7, ERGIC1, TPRKB, NOL7, MTHFD2, EMC8, H4C16, CDR2L, NBAS, MCM3, TMEM176B, NDUFA7, SNX9, SLX1B, ORMDL2, NIPSNAP3A, IFI27, H3C13, NINJ2, TMEM205,
CHD1L, AK3, DCP1B, PHC1, AKR7A3, ALDH4A1, PPP1R17, MID1IP1, SH3BGRL3, SHB, DDA1, MTFR1L, SLC33A2, PAOX, RNF5, UNC5B, ST18, MEPCE, RDH5, NGDN, ERCC1, NRBP2, PLEKHG1, ATP5MC2, ATG4B,
DCXR, COG4, DDRGK1, SEPTIN8, PLP1, PEX16, FMNL2, ST7L, CDK5, XAF1, CLN3, TCTA, CHMP2A, GPT, PHC2, MTCP1, POP4, VANGL1, CAT, CAB39L, SECISBP2, CDH20, SVIL, DNAJB2, BCAP31,
TMEM33, BMP2K, CBX2, ITIH3, COMMD2, RNPEPL1, ELOVL7, GALK1, MANBA, ATP2C1, USP6NL, RBBP9, GPATCH2, TIMM10B, TEX261, MANF, GNAI2, DEPDC5, HMGN2, PCSK7, DERL2, MKS1, HHATL, RPS6, KLC1,
VAT1, RASSF4, DHFR, SLC25A1, TJAP1, ZBTB21, DNAAF5, ARRDC3, SLC44A1, KRCC1, DERA, HYAL1, CSF1, PLOD3, MYDGF, EFCAB14, LBR, RELA, PHLDB1, CYSTM1, GNG11, PPIL2, DIABLO, KNSTRN, MRPL35,
PMP22, CNIH4, SLC25A29, GPR17, CCP110, FAABTP, PPP1R15A, IMP4, MMP15, ACSS2, KLHL4, AARS2, TFPT, DLG5, TRDMT1, H3C2, GPM6B, MAP4K5, ARSG, HINT3, TMEM209, ALDH16A1, SGCE, BFSP2, ATP11A,
CORO1B, RDH12, PIGU, FADS6, ARHGAP23, CASKIN2, GTF3C5, SLC38A9, HACD1, S100A1, GATAD2A, ATP1B3, PTGDS, JTB, BANF1, EXOC7, ZSCAN22, TMEM161A, DECR1, CDT1, BCL2L1, YBX3, NSMCE4A, ST6GAL1, YIPF3,
ZNF688, UBAC2, POC1B, STX5, GPS2, CR1, BOLA2B, IFI27L1, PLLP, TNS2, YJEFN3, ERMN, EVI2A, LEPROT, SLC20A2, PIGV, ZNF536, EML1, FZD7, FGF7, HSD17B10, ELOVL1, PDGFA, RNASEK, GINS2,
RAP1A, RPL37A, BUD31, H2BC21, GRB14, SFT2D2, POLE2, IL33, PLA2G4A, TMC8, FAAP100, MPDU1, DENND11, ATG4A, MICU2, ZNF524, SSNA1, TSPAN2, PNKP, HSD17B11, SHTN1, SMOX, DNM3, PDLIM1, HSD3B7,
AFAP1L2, WASF2, PEDS1, RGMA, TMEM134, METTL23, CHCHD3, PHF10, SLC35F6, MAGT1, FBXO7, LAP3, GNA12, GTF2I, H2AC19, NDE1, SNX15, PRKCSH, FDPS, ENPP6, GET4, EPN2, URM1, EDEM1, BOLA1,
CYBC1, RASL12, SYPL1, LSM5, CTDSP2, FKBP1C, NKX6-2, OPALIN, PPT2, NAT8, ECH1, GAL3ST1, OLIG1, PCID2, H4C4, PAXX, RHOG, XKR8, CNN3, ZC3HAV1, AAMDC, CCDC89, SLC12A2, NFKBIA, SELENOM,
ITSN2, ARFGAP3, RASGRP2, SRI, WASHC3, LDB3, ZDHHC24, DCLRE1B, COBLL1, HSF1, LIG3, CEP95, NUDT4, RAB33A, FLII, SLC22A5, FRMD5, BRI3, TXLNA, CA14, FAM234B, CYTH1, STT3A, GLO1, PRRC2A,
FABP5, ZNF800, PLEKHF1, NOL3, HCFC2, ACOT1, ZDHHC9, SLC25A27, PXN, TGFBI, TMEM9B, PTPDC1, GPT2, SLC71A1, LRMDA, TMEM223, SLC68A1, SLC4A2, SOX8, CTDSP1, SH2B2, GINS4, SLC45A3, STAMBP, ANKUB1,
HAUS8, INIP, GAMT, AP2S1, LCT, TLE1, GNPNAT1, EHD1, SREBF2, PRIM1, GABRR2, GINM1, ATOX1, ENPP1, TLN1, TRABD, GPR107, BAG3, RFTN2, APOOL, MCAM, DDX39A, PDXK, TMEM141, PLPP2,
RAB31, RAD51D, PDLIM2, NEK3, LRCH4, SLPI, AVEN, SCD, HCN2, INPP5K, MYNN, NABP2, TRADD, RHOA, TMED7-TICAM2, LRRN1, HIP1, ACAP2, ARSK, SLC2A1, AP1S2, RAB10, MCRIP1, MAP3K11, NMRK1,
SMAD7, MAPKAPK2, NAGA, MARCHF8, RPS26, KLK6, EIF4H, SMOC1, GDPD3, LMF2, CRYBG2, LUC7L, SPSB1, BCKDHA, TMED7, DNAJC19, DUSP16, MED8, HADH, NECAP2, RNF7, KIF13A, MCEE, PPCS, TCN2,
TMEM192, PBK, DCAF7, SEMA6D, STMP1, ELMOD3, ZCCHC24, SGK3, CNTN2, NFATC3, NAT2, H3C14, FNBP1, SEH1L, CA2, HAPLN2, CDK5RAP2, MEAF6, ARHGAP27, INPP1, H4C6, SLC15A4, KIAA1958, GPHN, SLAIN1,
IL12RB1, MYL12A, RPL18, PRPSAP1, ST3GAL4, DEPDC1B, FAM3A, SCARB2, RAB37, LDAH, RPS15, OLFML1, PCOLCE2, TALDO1, EXOC6, MYD88, SCN4A, MAP10, RNF141, HSD17B8, CSRP1, GGH, VPS53, MRPS31, SMDT1,
RPL36, CNP, MAF1, METTL1, SMARCB1, SPTLC2, POLD2, SLC66A1, GNG5B, PRIM2, CDC20, ATN1, MTMR2, GPD1, CLIP3, NSD2, RHPN2, JAM3, NSMF, PAPSS1, MVP, ITGB1BP1, DPH3, SERF2, CILK1,
ALDH3B1, MPV17L2, SNRNP40, IFT43, SERPIND1, PLCL1, ITPK1, DHX37, ECD, SPACDR, CD82, WSCD1, NKX2-2, SEMA6A, PRAG1, SYAP1, SOX3, DSCAML1, GNG12, MAP7D1, PUF60, U2AF1L4, UGT8, HTATIP2, SERP1,
MACROD1, SYF2, UBE2D3, HSPA1B, NME3, MFSD2A, EFCAB7, ECI2, KCTD3, TUFM, ENTPD5, MZB1, NIPAL4, GPX7, MKI67, SORBS3, NOD1, GJB1, PLXDC2, PLIN3, DMWD, TMEM63A, PXMP2, PPFIBP2, MLEC,
HTRA3, H1-0, ERGIC3, SSPN, MRPL48, AP2A1, ASRGL1, BCKDK, NIPA1, CD59, GPRC5B, PDK4, GARRE1, PLAUR, PDK3, DDR1, ACY1, SUMF2, METTL15, SEC11C, ZYX, RNF122, TMPRSS5, CCDC12, TSPAN15,
NAXD, PIGC, TMED10, SELENON, ING4, ADA, DBF4, MAPK3, SEPTIN7, SLCO2B1, MICALL1, MLH1, SNX8, PHLDA3, BCL7C, ZNF706, AKR7L, LAMA2, PNLIP, DBIL5P, MOB3B, RFC4, TMEFF2, CAVIN3, CARNS1,
CPOX, SELENOS, SLC24A2, CYP4F3, PDRG1, PDE6D, PSENEN, DNAJC3, PLOD1, MYRF, MAL, PLBD2, CLDN11, DCUN1D5, HHIP, ZNF274, HSPG2, FGFR2, CARD19, SLC5A11, BORCS8, SH3BP2, PLD1, H3C15, NOL8,
H4C13, CHDH, KIAA1614, TOM1, CTSK, ANLN, ABTB2, ERRFI1, WIPI1, TRIOBP, LGMN, PLEKHB1, RYK, MOG, TMEM120A, TNFSF13, LEFTY1, PACSIN3, GSTM2, SIAH2, PRRC1, RIT1, TCF3, NUDT22, DNAJB11,
MYORG, RFTN1, RPP21, H2AZ2, PSPH, BPGM, SALL1, SMIM1, PHF5A, CDKN2C, THBS3, MBD6, IFNGR2, HMOX2, STX6, CYP2J2, SH3TC2, SPART, POLG2, LMAN1, SEPHS1, LIPA, RPS27L, DNAJC24, DOCK1,
NAT1, SLC13A5, G0S2, NME6, CDO1, PDCD6IP, SYS1, DOCK10, RBM18, PPARD, SELENBP1, TM2D2, LSM3, POLR2D, PYCR1, E2F5, FAM117A, DAPK2, SSR4, ELOB, ZDHHC20, MOB3A, TBC1D16, ACTR8, MPST,
AIF1L, RGS3

Set: Mouse Cortex Mature Oligodendrocyte Markers PMID19013282
Study: PMID:19013282
